TRPM2-AS KO human GSE40687 sample 820
Homo sapiens, Enrichr library Gene Perturbations from GEO

Study: GSE40687
Set type: genes differentially expressed after knockdown, knockout, mutation or overexpression of the named gene
Resource: http://www.ncbi.nlm.nih.gov/geo/

Up-regulated or higher (278):
ACTB, ACTG1, ACTN1, ADM, ADRB2, AGO2, AHSA1, ALCAM, AMY1C, ANKRD13A, ANPEP, ANXA1, ANXA5, AP2S1, ARF4, ARHGEF18, ATF4, ATG101, ATP5PF, ATP6AP1, ATP6V0E1, ATP6V1D, AURKAIP1, AVPI1, BCAP31,
BCAR3, BCL2L1, BCYRN1, BHLHE40, BOLA3, BRI3, BTG1, BUD31, CALM1, CAP1, CCN1, CCN2, CCND1, CCND3, CCT2, CD55, CDC37, CDCP1, CDKN1A, CDR2L, CEBPB, CHCHD2, CHIC2, CHMP1B, CISD1,
CKB, CLCN7, CLIC1, CNN3, CNST, COL6A1, COL6A3, COPA, COX5A, COX7A2, CRIP2, CSF2, CSRP1, CSTB, CTHRC1, CXCL8, DDIT4, DDT, DDX1, DDX39A, DDX3X, DERL1, DHRS7, DNAJB6, DUSP1,
DUSP5, EFHD2, EIF1, EIF3G, EMC7, ERO1A, ERRFI1, ESM1, EXOG, FERMT2, FEZ2, FRMD6, FST, FTL, GADD45A, GAPDH, GARS1, GDF15, GGH, GHITM, GIPC1, GLO1, GRPEL2, GSK3B, GSTO1,
HBEGF, HK1, HMGCS1, HMOX1, HSP90AA1, HSP90B1, HSPA5, HSPB1, IDH3B, IER3, IFIT2, IFITM2, IFITM3, IGFBP4, IL1B, IL1RAPL1, IL24, IL6, INAVA, IRAK2, ISG15, ITGA3, ITGB1, JKAMP, JUNB,
JUND, KCNK1, KISS1, KLF6, KRT34, KRT81, LACTB2, LAIR1, LAMB3, LAMTOR5, LDHA, LGALS1, LONP1, LPXN, LSM1, LSM3, MAGED1, MALSU1, MANF, MAP1LC3B, MAPRE1, MED10, MLLT11, MMADHC, MORF4L2,
MPRIP, MRPL33, MSMP, MSX1, MT1A, MT1X, MT2A, MTCH1, MYDGF, MYL12A, MYL12B, MYL6, NDEL1, NDUFA1, NDUFAB1, NDUFB3, NDUFB5, NDUFV2, NFKBIA, NOP10, NPC1, NPC2, NUCB1, NUDC, OAF,
OAZ1, OCIAD2, P4HB, PARK7, PDCD6, PELO, PGRMC2, PHGDH, PHLDA1, PI3, PLAT, PLAU, PLAUR, PLOD1, PLOD2, PNP, PPP1R15A, PPP2R1A, PPP3CB, PPP4R1, PRDX5, PRNP, PSMC1, PSMD2, PTTG1IP,
RAB5IF, RAC2, RACK1, RALA, RBM14, REXO2, RND3, RPL11, RPL15, RPL38, RPLP2, RUSC1, S100A16, SAT1, SDF4, SEC23B, SEC61A1, SEC61G, SERPINB7, SERPINE1, SFT2D1, SH3BP5L, SHC1, SHISA5, SLC11A2,
SLC16A3, SLC35F2, SLC39A1, SLC52A2, SLC7A5, SLIRP, SNAR-A1, SNRPB, SNRPG, SOWAHC, SPCS2, SQSTM1, SRGN, SRP14, SRSF9, SSR4, SUMO3, SURF4, TAGLN2, TCEAL9, TEAD2, TERC, TGM2, THBS1, TIMP1,
TM4SF1, TMED3, TMED7, TMEM181, TMSB10, TMSB4X, TPD52L2, TPT1, TRAM1, TRIB3, TUBA1B, TXNRD1, UBC, UBE2M, UHMK1, ULK1, UPP1, UQCRC1, UQCRHL, UROD, VPS37C, WBP2, YJU2B, YRDC, ZDHHC7,
ZFAND5, ZMPSTE24, ZNF672

Down-regulated or lower (322):
AHCY, ALKBH5, ANP32B, ANXA2, AP3B1, APEX1, ARL2, ARL6IP1, ARPC1A, ATP5MC1, AURKA, AXL, BANF1, BASP1, BCL2L12, BIRC5, C19orf53, C8orf82, CALM3, CARM1, CAV1, CCDC6, CCDC86, CCNB2, CCNF,
CCNI, CCNY, CDC20, CDC25B, CDC42EP4, CHCHD10, CHCHD4, CHLSN, CIB1, CKAP5, CKS1B, CKS2, CLEC2D, CNDP2, COLGALT1, COPS7A, CPSF4, CSE1L, CSK, CSNK2B, DCBLD2, DDX24, DKK1, DNMT1, DYNLRB1,
EBNA1BP2, EDF1, EEF1A1, EEF1D, EFTUD2, EIF2A, EIF2AK1, EIF2S3, EIF3E, EIF3K, EIF4A3, EMC4, EMP3, EPN1, ERH, FAM171A1, FASN, FBL, FHL2, FOXA1, G6PD, GALK1, GLRX5, GLTP, GNAI2,
GNPDA1, GPX1, GTF2E2, GTPBP6, H1-0, H2BC12, H4C3, HAS3, HAUS7, HDAC1, HINT1, HMGN1, HNRNPD, HNRNPL, HNRNPR, HNRNPUL1, IGF2BP2, ILF2, IMPDH2, INHBB, JMJD8, JTB, KHDRBS3, KIF20A, KIFC1,
KPNB1, KRT19, KRT7, LAMTOR1, LAMTOR2, LOC728554, MACROH2A1, MAP4K2, MARCKSL1, MAT2A, MCM3, MCM6, MDH1, MDK, METAP2, MICOS13, MIX23, MLEC, MRGBP, MRPL11, MRPL37, MRPS6, MSRB1, MT1F, MYC,
MYH10, MYL6B, MYOF, NAT10, NAXE, NBPF9, NDUFB11, NDUFB8, NENF, NFIX, NHP2, NME4, NOL7, NOP53, NOP56, NREP, NUCKS1, NUCLEOLIN, NUSAP1, ODC1, PABPC1, PABPC4, PAICS, PAM, PCCB,
PFN1, PGD, PGM5, PHACTR3, PIN1, PITHD1, PITX1, POGK, POLE4, POLR3A, PPA1, PPIAL4A, PPIH, PPM1G, PPP1CA, PPP1R14B, PPP2R5E, PRAC1, PRC1, PRDX6, PRELID1, PRICKLE1, PRMT1, PRPF8, PRR13,
PSMB7, PSME4, PTBP1, PTTG1, PTTG3P, PUF60, RAB5B, RHEB, ROMO1, RPL10A, RPL12, RPL13A, RPL13AP20, RPL13AP3, RPL13AP6, RPL18A, RPL19, RPL22, RPL3, RPL30, RPL32, RPL35, RPL36, RPL36AL, RPL4,
RPL5, RPL6, RPL8, RPLP0, RPS11, RPS12, RPS14, RPS16, RPS18, RPS19, RPS2, RPS20, RPS21, RPS25, RPS26P11, RPS27, RPS27A, RPS3, RPS3A, RPS4X, RPS6, RPS9, RPSA, RSL1D1, RWDD1,
S100A10, SACK1D, SAE1, SCD, SDAD1, SDHB, SEC24C, SEPTIN2, SEPTIN9, SERF2, SLC25A23, SLC25A39, SLC25A5, SLC33A2, SLC35B1, SLCO4A1, SMARCC1, SNHG32, SNRPA1, SNRPD2, SNRPF, SPCS1, SRF, SRM, SRPRB,
SRRM1, SRRM2, SRSF2, SRSF4, SSU72, STARD7, STAU1, STK38, STOML2, STX10, SUMO2, SUPT16H, SUV39H1, TACC1, TBCA, TBL1X, TECR, TFDP1, THEM6, TK1, TKT, TM9SF4, TMBIM4, TMBIM6, TMED10,
TMED10P1, TMEM109, TMEM145, TMEM179B, TMEM183A, TMEM183BP, TMEM230, TMEM256, TMX2, TNFRSF21, TNPO2, TOP2A, TPI1, TRAPPC4, TRIM44, TRMT5, TSPAN17, TSPO, TUBA1C, TUBB, TUBB4B, TUG1, TXN, TXNDC12, TXNDC5,
TYMS, UBA52, UBB, UBE2C, UBP1, UBXN1, UHRF1, UQCRQ, VEZF1, VIM, VKORC1, WDR6, XPNPEP1, XRCC6, YARS1, YBX3, YWHAQ, ZC3H3, ZCCHC17, ZDHHC8, ZMIZ1, ZNF503
